CPC014 A375 6H-s1142-10.0
Homo sapiens, Enrichr library LINCS L1000 Chem Pert

Set type: genes differentially expressed after treatment with a drug or compound
Resource: https://clue.io/

Up-regulated or higher (57):
ABCA5 ACSBG1 ACTL8 ARHGAP25 ARHGAP28 AURKA B9D1 BAHCC1 BAP1 C5 CCDC25 CCKAR CCKBR CCR9 CDC42 CENPS CORO1A CRBN CSNK1G1 DDX60 DICER1 DMAC2 DPF2 DSG2 EHD2
EPN2 EPS15 INHBE KIF5C KLHL35 KRT84 LRPAP1 MNAT1 NPM3 NPR2 NQO2 NR0B1 NR0B2 NR3C1 NRG1 PAGR1 PGRMC1 PHGDH PLSCR2 PLXNA1 PODNL1 PRB1 PSEN1 RAB27A RFX1
RHOV SEC61A2 SLC29A1 SMNDC1 SNTB2 TBC1D1 UTP14A

Down-regulated or lower (40):
- GPRASP3 (G protein-coupled receptor associated sorting protein family member 3)
- TPD52L2 (TPD52 like 2)
- MEIS3P1 (Meis homeobox 3 pseudogene 1)
- CNIH1 (cornichon family member 1)
- PPP1R17 (protein phosphatase 1 regulatory subunit 17)
- MAP2K2 (mitogen-activated protein kinase kinase 2)
- TRIB1 (tribbles pseudokinase 1)
- IMPG1 (interphotoreceptor matrix proteoglycan 1)
- ATP9A (ATPase phospholipid transporting 9A)
- ITCH (itchy E3 ubiquitin protein ligase)
- KRAS (KRas proto-oncogene, GTPase)
- CTNNAL1 (catenin alpha like 1)
- ZNF821 (zinc finger protein 821)
- PBX1 (PBX homeobox 1)
- TNRC6B (trinucleotide repeat containing adaptor 6B)
- DAXX (death domain associated protein)
- EGFR (epidermal growth factor receptor)
- CBLB (Cbl proto-oncogene B)
- PMEPA1 (prostate transmembrane protein, androgen induced 1)
- COL4A3 (collagen type IV alpha 3 chain)
- DICER1 (dicer 1, ribonuclease III)
- CTSD (cathepsin D)
- ALDH3A2 (aldehyde dehydrogenase 3 family member A2)
- FPGS (folylpolyglutamate synthase)
- CAMK2B (calcium/calmodulin dependent protein kinase II beta)
- IGF2R (insulin like growth factor 2 receptor)
- COPS7B (COP9 signalosome subunit 7B)
- HCN2 (hyperpolarization activated cyclic nucleotide gated potassium and sodium channel 2)
- COPS8 (COP9 signalosome subunit 8)
- CD209 (CD209 molecule)
- NCR3 (natural cytotoxicity triggering receptor 3)
- APPBP2 (amyloid beta precursor protein binding protein 2)
- NBR1 (NBR1 autophagy cargo receptor)
- MTMR7 (myotubularin related protein 7)
- PRKCI (protein kinase C iota)
- CASKIN2 (CASK interacting protein 2)
- GP2 (glycoprotein 2)
- ATP6V1C1 (ATPase H+ transporting V1 subunit C1)
- ASF1B (anti-silencing function 1B histone chaperone)
- AICDA (activation induced cytidine deaminase)
